# GSE176008 7 V 5 AZACITIDINE HUMAN

Organism: Homo sapiens
Source: Enrichr library RummaGEO DrugPerturbations 2025
Set type: genes differentially expressed after treatment with a drug or compound
Resource: https://rummageo.com/

Up-regulated or higher (413):
AASS, ABCA1, ABCD4, ABI2, ACVR2B, ADCY4, ADGRA2, ADGRF5, AFAP1, AFDN, AGPAT4, AK1, AKT3, ANGPTL4, ANKRD6, ANO10, AP2B1, APBB1, APLF, ARAP3, ARHGAP23, ARHGAP29, ARHGEF12, ARHGEF15, ARHGEF16,
ARHGEF7, ARL6, ARSG, ASAP1, ASAP2, ATG9A, ATN1, ATOSA, ATP8A1, AUTS2, B3GALT1, BAALC, BBS9, BCAS3, BCL6B, BEND7, BMPR2, BOD1, BOK, BTBD3, BTBD8, C1orf21, C1orf54, C22orf23, C2CD2,
C6orf163, C8orf58, CACFD1, CAPN5, CARD10, CASKIN2, CBX2, CC2D2A, CCDC148, CCL21, CCNJL, CDC42BPB, CDC42EP1, CDH5, CDR2L, CHIC1, CHST15, CLDN18, CLEC2D, CPAMD8, CRIM1, CRMP1, CRYBG3, CSNK1G3, CSRNP2,
CTNND1, CTTNBP2NL, DAAM1, DIP2C, DLC1, DLGAP4, DNAAF9, DNMBP, DOCK1, DOCK6, DOCK9, DOK4, DUSP16, DYNC1LI2, DYNC2H1, DZIP1L, ECSCR, EDIL3, EFNA2, ENDOD1, EPB41L4A, EPHX2, EPN2, ERC2, ERG,
ESAM, ETF1, ETS1, EXOC3L1, EXOC6B, F2R, FAM124B, FAM228B, FBXO15, FBXO25, FERMT2, FGD5, FGFR1, FHIP2A, FLNB, FLT1, FLT4, FRK, FSBP, FSIP2, FXYD6-FXYD2, FYN, GALNT8, GARRE1, GATA3,
GDPD3, GGCX, GJA4, GPR161, GPR4, GRAMD1A, GREB1, GRK5, HDAC7, HDX, HEMK2, HEY1, HIPK2, HIVEP1, HMG20A, HOOK2, HOXD3, HOXD4, HOXD9, HRNR, ICA1, ICAM2, IGFBP4, IGFL4, INPP1,
ITGA5, ITPR3, JAM3, JCAD, JUP, KALRN, KANK2, KANK3, KAT7, KATNAL1, KCNA6, KCNC4, KCNH8, KCNMB4, KCTD15, KDM5B, KIAA1671, KIF1B, KLF12, KMT2A, KPNA5, KRABD4, LCA5, LDB2, LGALSL,
LIMCH1, LIMS3, LIX1L, LNX1, LPIN3, LPP, LRCOL1, LRIG3, LRRC70, LYPD6, MAML3, MAP2K6, MAP4K5, MARCHF6, MARK4, MBNL2, MBOAT2, MCAM, MEX3A, MLF1, MMAB, MMRN2, MOSMO, MSANTD2, MYCBP2,
MYCT1, MYO6, MYO9A, MYORG, NANOS3, NBPF15, NCKAP1, NECTIN3, NEK3, NES, NFIB, NHSL2, NOVA2, NPHP3, NPIPB2, NUDT7, OR10S1, OR52D1, OR56B1, OR56B2, P4HA2, PALM2AKAP2, PALM3, PBX2, PCDH10,
PCDH17, PCDHA9, PCDHGA5, PCMTD2, PDGFA, PDZD2, PEAK1, PECAM1, PELI2, PGAP1, PHLDB1, PIK3C2B, PLCB4, PLCG1, PLD2, PLEKHG1, PLSCR3, PLXND1, PMEPA1, PNMA8A, PPM1J, PPT2, PRKCH, PRKD2, PRR29,
PTK2, PTPN21, PTPRB, PTPRG, PURG, QSER1, RAB3C, RAD21L1, RAMP2, RAPGEF3, RAPGEF5, RASIP1, RBBP8NL, RBFOX2, RBMS2, RECK, RFTN2, RFX3, RGS12, RGS3, RHOC, RIMKLB, RIPOR1, RNF103, RNF217,
RORA, RPS6KA2, S1PR1, SALL1, SAMD14, SAMD4B, SASH1, SCARF1, SEC24B, SEMA3A, SEMA3G, SEMA6A, SEMA6C, SENP7, SERPING1, SGCB, SGIP1, SH3PXD2A, SH3YL1, SHANK3, SHC1, SHE, SHISA9, SHISAL2B, SLC35G2,
SMAD4, SNN, SNTB2, SNX25, SNX7, SORBS1, SORBS3, SOX13, SOX5, SOX7, SPATA7, SPINK5, SPOCK3, SPTAN1, SPTBN1, SRGAP1, SSBP2, ST6GAL1, ST8SIA3, STAP2, STAU1, SUFU, SULT1C4, SWT1, SYDE1,
SYNPO, SYT13, SYT17, TACR3, TANC2, TBC1D19, TCF7L2, TDRD10, TEAD2, TEF, TEK, TFPI, TGFB1I1, THSD1, TIE1, TJP1, TJP2, TMCC1, TMCC3, TMEM132A, TMEM204, TMEM65, TMEM74B, TMPRSS11E, TNKS,
TNS2, TP53I11, TPTE2, TRIM2, TSHZ2, TSPAN11, TSPAN12, TSPAN18, TSPAN9, TTC21B, TTC28, TUBB2A, TUG1, TULP3, UBQLN3, UFSP2, UNC13B, UNC13D, UNC5B, USHBP1, UTRN, VAMP5, VWF, WASF1, WASL,
WNK3, WTIP, YPEL1, ZBTB21, ZBTB37, ZBTB8A, ZC4H2, ZCCHC14, ZEB1, ZMIZ2, ZNF154, ZNF19, ZNF226, ZNF251, ZNF280A, ZNF329, ZNF391, ZNF44, ZNF510, ZNF517, ZNF521, ZNF532, ZNF549, ZNF608, ZNF625,
ZNF627, ZNF677, ZNF704, ZNF711, ZNF763, ZNF792, ZNF813, ZNF836, ZNF862, ZSCAN23, ZSCAN30, ZSWIM4, ZSWIM5

Down-regulated or lower (601):
ABCB8, ACAP1, ACSL5, ADCY7, ADGRE2, ADIPOR2, ADISSP, ADPGK, ADRB1, AGPAT2, AIFM1, AKAP8, ALAS1, ALOX5AP, ANKLE1, ANKRD22, ANKRD28, ANKRD44, AP4E1, APEH, APH1A, APOL6, AREL1, ARF3, ARFGAP2,
ARHGAP25, ARHGAP30, ARHGAP9, ARHGEF6, ARMH1, ARPC3, ASB8, ASCC2, ASGR2, ATP10A, ATP5F1A, ATP5F1B, ATP5MC3, ATP5ME, ATP5MF, ATP5MG, ATP5PB, ATP5PO, ATP6V0B, AURKAIP1, AZU1, B3GNT5, BAK1, BATF3, BAZ1A,
BCL7B, BDH1, BID, BRCA1, BRI3BP, BRMS1L, C19orf38, C22orf42, C8orf76, C9orf78, CACNA2D3, CAPZA1, CARD9, CASP4, CASP8, CASS4, CBR1, CBX6, CCDC137, CCDC170, CCNI, CCR6, CD101, CD180, CD1B,
CD1C, CD1D, CD1E, CD300C, CD300H, CD300LB, CD52, CD53, CD83, CD84, CD86, CDC20, CDCP1, CELF2, CENPB, CENPM, CENPS-CORT, CENPX, CEP55, CGAS, CHAF1B, CHCHD7, CHRAC1, CHST11, CISH,
CKLF, CLEC7A, CLINT1, CLSTN1, CMTM6, CNTRL, COLEC12, CORO1A, COX17, COX4I1, COX5B, COX6A1, COX7A2L, COX7C, COX8A, CRYBG1, CSF2RA, CSF2RB, CSNK2B, CSTA, CTSH, CWF19L1, CXCR2, CYB561D2, CYB5R4,
CYRIB, CYSLTR1, CYTIP, CYTL1, DAPP1, DBNL, DCAF12, DCANP1, DCK, DCLRE1C, DCPH1, DDX23, DDX27, DDX28, DDX39A, DDX49, DEF6, DENND1B, DHX16, DOCK2, DOCK8, DOP1B, DPEP2, DPP3, DUS2,
EDEM1, EDEM3, EFHD2, EIF2AK1, EIF3I, EIF3K, ELOF1, EMC8, EPB41L4B, ERCC5, ESPL1, EXOC3, FAH, FAM120A, FASTKD5, FBF1, FBXO41, FBXO6, FECH, FGD2, FGL2, FGR, FKBP5, FLVCR2, FOXRED1,
FPGS, FPR2, FRY, FTSJ1, FUT4, GALM, GALNT6, GANC, GAPVD1, GATB, GDNF, GLIPR1, GLRX, GLYAT, GMIP, GMPPB, GMPR2, GNPTAB, GPAT3, GPR174, GPR35, GPR65, GPR88, GPS1, GRAMD4,
GRB2, GRK2, GRK3, GSAP, GTF2B, GTF2E2, GUCD1, GUSB, HCCS, HDAC9, HDDC2, HEBP2, HIRA, HMGN2, HNRNPLL, HORMAD2, HPS5, HPS6, HSD11B1, HSDL2, HSH2D, HVCN1, IAH1, IARS2, IBTK,
ICAM3, IDH3A, IFNAR2, IGLL1, IL17RA, IL2RG, IL33R, IL6R, IMMT, IMPDH1, INSIG1, IPCEF1, IPO4, IRAK3, IRF5, IRF8, ITGAL, ITGAX, ITGB7, ITPRIPL1, JAK2, JMJD6, JSRP1, JTB, KBTBD8,
KCNAB2, KDM2B, KIAA0930, KIAA2013, KIF2C, KLHL18, KLHL21, KLHL8, KMT5A, KRT81, L3MBTL2, LAIR1, LBHD1, LBR, LEO1, LETM1, LGALS9, LITAF, LONP1, LPCAT2, LPCAT3, LPIN1, LPXN, LRPAP1, LRRC45,
LRRC59, LSM1, LSP1, LY75-CD302, LYST, MACROH2A1, MAD1L1, MAGIX, MAN2B1, MAPKAPK3, MARK2, MATK, MBNL1, MCRIP2, MCTP1, MCTP2, MDH1, MDH2, MFSD1, MICAL1, MIPEP, MKRN1, MLC1, MLEC, MLXIPL,
MOB1A, MRPL16, MRPL33, MRPL37, MRPS34, MSRB1, MTDH, MTMR1, NAA20, NAAA, NADK, NCAPD2, NCKAP1L, NCOA4, NDOR1, NDRG3, NDUFA1, NDUFA10, NDUFAF1, NDUFB1, NDUFS1, NDUFS2, NEK4, NEK6, NFATC3,
NFS1, NIBAN1, NIT2, NKRF, NLRC4, NLRC5, NLRP2B, NLRP3, NMT1, NNT, NOD2, NONO, NRROS, NSF, NSUN5, NUBP2, NUCB2, OAZ1, OGFR, OGFRL1, OLIG1, OLIG2, OLR1, ORAI2, OSBPL11,
P2RY14, P2RY6, PADI2, PARL, PARP8, PARVG, PDXDC1, PEBP1, PHACTR1, PHGDH, PI4KB, PIP5K1B, PITRM1, PKN1, PLA2G4A, PLAC8, PLD4, PLEKHO1, PLGRKT, PLIN4, PLK1, PLP2, PLPP1, PM20D2, PNKD,
POLD2, POLDIP2, POLE3, POU2F2, PPARGC1B, PPCS, PPIF, PPIL2, PPP6R1, PRDX3, PREB, PRKCA, PRKCD, PRNP, PRSS57, PSD4, PSMB10, PSMB3, PSMB8, PSMB9, PSME1, PSME2, PSTPIP1, PSTPIP2, PTEN,
PTER, PTGIR, PTK2B, PTP4A2, PTPN1, PTPN7, PTPRC, PYCARD, PYGL, QSOX1, RAB11FIP1, RAB27A, RAB31, RAB5IF, RAB8A, RABL3, RAC2, RASSF3, RBM47, RCCD1, RDH10, RER1, RFT1, RGS19, RILPL2,
RINL, RMC1, RMDN1, RNASE3, RNF113A, RNF34, RNF6, RNPEP, RPL22L1, RPL39, RPS6KA1, RPS6KB2, RPUSD1, RRS1, RTEL1, RTN3, S100PBP, SAC3D1, SAMHD1, SAMM50, SAPCD2, SARAF, SASH3, SCCPDH, SCIMP,
SCPEP1, SDHA, SDHB, SDHD, SEC14L2, SELPLG, SEMA4D, SEPSECS, SEPTIN6, SERPINB2, SFT2D1, SGK3, SH2D2A, SH3D19, SHCBP1, SIGLEC10, SIGLEC9, SIGMAR1, SIRPA, SIRPB1, SIRT7, SLC16A7, SLC17A9, SLC19A1, SLC25A10,
SLC25A14, SLC25A19, SLC25A25, SLC25A43, SLC25A5, SLC35B2, SLC38A5, SLC39A11, SLC39A9, SLC71A2, SLC7A6, SLC7A8, SLCO1B1, SLX4, SMARCA2, SNRNP25, SNX10, SNX20, SNX5, SOAT1, SOWAHD, SRGN, SRXN1, SSR1, STAG2,
STAMBPL1, STARD7, STK38L, STT3B, STXBP5, SUSD3, SUZ12, TAF12, TAF5L, TAFA2, TALDO1, TANGO2, TANK, TAOK3, TARS2, TASL, TBC1D10C, TBXAS1, TENT2, TESPA1, TET2, TEX2, TEX264, TFDP1, TGOLN2,
THEMIS2, THOP1, THUMPD2, THUMPD3, TIFAB, TIPE2, TKT, TLR1, TLR6, TM7SF3, TMED3, TMED8, TMEM131L, TMEM144, TMEM154, TMEM156, TMEM170B, TMEM52B, TMEM62, TMEM70, TNFAIP8L2-SCNM1, TNFRSF4, TNFRSF8, TNFSF13B, TNFSF14,
TNPO3, TOMM40L, TOR1AIP1, TOX, TPCN2, TRAF3IP3, TRAPPC10, TRAPPC3, TREX1, TRIM14, TRIM22, TRMO, TRMT2A, TRMT6, TRPV2, TTC7A, TUBGCP2, TUBGCP3, TUT7, TWF2, TXNDC11, U2AF2, UBA52, UBAC1, UBAP1,
UBE4A, UMAD1, UQCRC1, UQCRC2, UQCRFS1, UQCRQ, UROC1, USP21, USP48, UTP14A, UXT, VDAC3, VHL, VPS33A, WAS, WDR82, WIPF1, XPO6, YDJC, ZFP91, ZNF106, ZNF410, ZNF622, ZNF655, ZNF804A,
ZNG1B

Study: GSE176008
